# BRD-K14533399

Organism: Homo sapiens
Source: Harmonizome dataset LINCS L1000 CMAP Chemical Perturbation Consensus Signatures
Set type: small molecule perturbation
Association: gene-small molecule associations by differential expression of gene following small molecule perturbation
Measurement: gene expression by L1000 assay

Increased expression (340):
TPM1, RPS29, MRAP, RPL37, TOMM34, GPR75, NUP88, DRICH1, ST8SIA3, CMA1, IL16, RPL30, RPLP0, CYSLTR1, CYTL1, ITGA9, MSRA, MYEF2, FGF20, PLSCR2, DKK2, DCHS2, CORIN, PPT1, IL37,
RPLP1, LMO2, CHEK2, ME1, RPL23AP32, GPR20, CSN2, FBXW10B, ARHGAP24, BTN1A1, TOX, HTR2C, MMP27, MARCHF1, YWHAB, ZNF695, SLC35B1, KERA, HOXA2, ZKSCAN8, ACSL5, HERC3, RPL4, RPL31, RACK1,
LGMN, CXCL14, RPS25, RNF125, MRPS30, LALBA, ENTPD5, TFPI, PIP, TASL, SEMA6D, NPVF, CD8B, DAB2, EXO5, NRIP2, CSE1L, SLC22A6, CLN8, RUVBL1, RPS27, TPK1, TSPYL1, HFE, ABI3BP,
PHB1, TTC28, PDE4C, OR2B2, THNSL2, POP4, UBE2C, TMEM109, TNFRSF10B, DCC, NOX3, LINC00588, GNGT1, GNAT2, RNF32, CD180, SEMA3A, PEX7, PROM1, FRMD4B, FDFT1, KCNA1, GAGE1, CLEC3B, RASGRF1,
NAT8B, CTSC, KRTAP2-4, DENND2D, SPIN2A, BTF3, MBD1, SLCO4C1, RAMP3, ADAMTS9, YTHDC2, KCNJ9, SLC13A3, KRTAP4-7, NUCB2, KRT38, TSBP1, KLHL29, TNNI3K, KCNH6, PIGG, KIF26B, NACA, GOT2, ODAD2,
DYM, MYL12A, NOCT, QPCTL, PIGK, TLR6, PAM, OR3A2, SH3TC2, BTBD18, COL8A2, PRDX4, ZNF81, OR1E1, PGRMC1, FGF14, AK5, HRC, ZNF652, TLR2, GUCY1A1, ATP5ME, SLC68A1, NIPSNAP3B, HERC2P3,
NUP43, ZIC4, KIF13B, CX3CR1, COX7A2, OR10H3, GS1-600G8.3, SMIM14, BMP8B, CUBN, STK32B, CADM3-AS1, HLA-DQB2, CYP2U1, PPEF2, SLC13A1, CSN3, MYH15, MTIF2, PTGER4, MCTP1, UGT8, POM121L2, GNAT3, MUC1,
IFNA5, BMI1, ACSF2, FMO1, TAS2R4, RAB40AL, RNF4, CNOT7, SCGB1D1, TMEM97, PIP4K2A, NUP42, MFAP4, CD19, SLC12A1, FRYL, OPA1, USH2A, ANKRD40, AKAP5, CHAD, KISS1, G3BP2, NME1, CD34,
IFNA6, CNTN2, HLA-DOB, TMEM243, CCDC25, CCNJL, CNTN6, SNX29, MYCT1, NPY5R, SCIN, EBLN2, OTOR, PCMT1, FASTKD2, CD63, ICAM4, ACSM1, DKK4, TPT1, ADARB2, TCP10L, HERC4, RARS2, PARD6B,
MANSC1, FSCN3, ATP11A, FAABTP, CHRM4, CLIC5, IRAG2, ELOVL5, STON1, GIMAP4, SRPK1, CAPZA1, NPHS2, GABRR2, CAPN3, C22orf31, MS4A4A, PAX4, COX6B1, MECOM, C1GALT1C1, KRT33B, PARL, KCNJ1, ADCY3,
ENPP4, TAS2R16, DAB1, FN3KRP, SPTLC3, MPL, CEP41, ENTPD4, IFNA14, SH2D3C, ELF5, GAS8-AS1, NIT2, CYP2B6, NEK1, PPIE, HOXA5, RTF2, DLX6, ELK3, FAM66D, PLLP, ARMCX6, PSME3IP1, ALDH8A1,
ERBIN, DELE1, ACE2, EMC7, AGMAT, ADGRV1, ARHGAP15, GDNF, TMOD2, GRIN2A, TAS2R3, F2RL3, CHRDL1, CFAP70, F13A1, IMPACT, P2RY14, MAN2B2, TMEM144, EMP2, RHOBTB1, ACAN, OPN1SW, UXT, GP2,
DIP2A, TRIM32, YIPF4, AGA, AMPD1, SNW1, ZBTB24, CYP4A11, LRPAP1, NSUN7, PKP4, GABRA4, ITGA4, SERPINB13, NABP1, EPHA7, ZMPSTE24, CTAGE1, GDF10, RPS5, SCNN1A, CCDC198, GHR, MYO9A, CFAP68,
SLC17A1, DPYSL2, STEEP1, NMBR, CYLC2, BICC1, HMCES, CDK7, HHAT, MAGEF1, PSMG2, GHITM, ATP5PB, HAPLN2, GIMAP6

Decreased expression (290):
PLEKHM2, PIP5K1A, SBF1, ELK1, ZFYVE9, FAM53B, RNF31, ATP5F1D, KPTN, MBOAT7, SNPH, VEGFB, KDM4B, ZNF444, FURIN, VRK3, ZBTB48, RPS6, CAMK2N1, PIEZO1, IQCE, ARHGAP35, KDM5C, UNC119B, PCBP3,
SV2A, MEX3D, PRR14, MAN2B1, MISP, LSM14B, NBPF10, BICRA, MYO5A, HIRA, KCTD15, SYMPK, PDE8B, RXRA, HGD, YJU2B, INTS11, DENND2B, ZCCHC2, KAT8, NAB2, POLG, PITPNM1, DGAT1, NT5DC2,
RALGDS, NRXN2, GNB5, RASGRP2, CPSF1, SPHK2, TRIM28, REEP2, NSMF, LMBR1L, RALA, PCSK1N, PPCDC, MAP2K2, OAT, EPS15L1, OGFOD2, MED9, PRKCA, KATNIP, ATP13A2, SLC6A8, ITPKA, UBE2M, CACNB3,
PRMT2IP, RNF123, DTX3, ARRB2, FLNA, KIF5C, MYH7B, SNN, TREM1, BTBD2, RNF115, CRHR1, RPGR, UAP1L1, TM4SF20, FBXL18, AKAP13, ARIH1, KDM5B, RAB23, MNX1, SPHK1, RDH5, MARK4, SCAPER,
HSF1, SLC23A2, EPHB4, ASGR1, TAF6, CDK9, ZC3H3, FBXO46, TERT, SSBP3, POR, SPACA9, PDS5B, ABCA7, ADAMTS13, PDIA5, REG1A, PLPPR2, SIPA1L3, GPR137, CD44, STRN4, PRR7, APBB3, GRK6,
RIC8A, DPF1, PPP6R1, WHR1, OGFR, TAOK2, CDC34, SLC26A10P, MYBL2, A1CF, RNF2, NADK, DMTN, DOK4, CLASRP, TMEM151B, TBC1D10B, NMB, ETHE1, GPR35, BMP1, BRPF1, ATP8B2, MAVS, NINJ1,
KCNH2, ZNF331, SCGN, LRFN4, ZNF668, CAMKMT, RNPEPL1, SF3B4, LRRC47, RND2, RNF121, PIK3R2, ERF, SHFL, MAZ, DCAF10, TLE5, MARCKSL1, TESK1, CS, CEBPA, CAMK4, RHOF, ZYX, CNOT3,
ZNF107, ING2, WNT4, ARHGAP33, CELSR3, THOP1, NAPA, MUC3A, ZNF134, TNPO2, TYRO3, AAMP, DNAAF5, GALT, TMBIM1, KDELR1, PML, GNAO1, IKBKG, PSAP, LLGL2, BMP8A, SEMA4G, KMT2B, EVL,
ORAI2, RAD9A, GNG4, CENPBD2P, EPS8L3, APLP1, HR, RABL6, GLUL, RPS6KB2, MLF2, PPP2R2D, PIDD1, CSDC2, P2RX2, ATP2B2, C1orf159, BORCS8, ALKBH4, SOD1, TM4SF5, NUMA1, GRK2, IRF2BP1, ZNF16,
HIC2, TCIRG1, SYNGR3, SYT5, SIX6, ZC2HC1A, COL4A2, CBX6, ASTN2, DEAF1, ATP2B4, WNT5A, LIG1, GFI1B, THAP3, GRINA, BLTP2, CACTIN, ABR, CLEC16A, CLIP2, ATG2A, GID8, ENO2, PPP4C,
MAP1S, LZTR1, ADGRG3, SLC22A3, EIF5A, LRFN3, SPEG, PPP2R5B, C5AR1, DUSP8, LSS, GATAD2A, MTF2, CANT1, TOMM40, RNF19A, XYLT1, ISG20L2, MYO1A, PPP6R2, MZT2A, LIPE, FPR2, APBB1, PSD4,
ZNF692, PKP3, NELL2, SZRD1, DSC2, CDHR2, SETMAR, ALDH1A1, CAPN10, ANGPTL4, PKD1, PRKAR1B, ATP2B3, FASTK, ARHGEF10L
